Organism: Homo sapiens
Source: Enrichr library LINCS L1000 Chem Pert Consensus Sigs
Set type: genes differentially expressed after treatment with a drug or compound
Resource: https://maayanlab.cloud/sigcom-lincs/#/Download

Up-regulated or higher (242):
SEC62, EMP3, HBEGF, SLC7A5, LAMC2, FASTKD4, COL4A5, MICAL2, OSBPL3, JMJD6, CXCL3, RUBCNL, MT1F, MYO5A, EIF3B, FOSL1, DDX39A, PITRM1, ANPEP, SCUBE2, PLK1, ANKRD27, JCHAIN, BIK, CAV1,
MLPH, TIMP1, GAR1, SOCS2, RRS1, OXTR, ELK3, TNIP1, NT5E, ACTC1, GATAD2A, EHD1, DRAP1, GLIPR1, INPP1, RPIA, U2AF1, ENTPD4, CD44, KIF20A, CLSTN1, CXCL8, WSB2, HACD1, AURKA,
PIEZO1, EFHD2, GNA11, NACC2, TPM4, CD151, TSPAN4, HMG20B, GADD45A, CDH1, CDR2L, KRT17, FGF9, KRT14, CDC42BPB, PHLDA1, MAP7D1, PCDH9, PDGFC, MYB, EPHA2, PODXL, PDLIM7, EPB41L4B, CXCL1,
TIMM13, ESF1, DEPDC1, CSF2RB, MXRA7, FERMT2, CSRP1, CTSB, PPP2CB, MFSD12, PLK2, PPP1R14B, HMGCS2, PSRC1, CUL1, KRT18, CKB, PRKCA, UBE2S, LARS2, CCL20, CAB39, SPHK1, PFKP, F3,
MICALL1, AXL, DLC1, ILK, DENND5A, TCL1A, RELB, PXN, EREG, MMP9, LEFTY1, PTX3, KIF5B, SH2B3, FABP4, CCT6A, KPNB1, REXO2, PHLDA2, CCN2, DLK1, HPCAL1, ITGA6, TPD52L2, IL7R,
TOR4A, CCDC86, CD9, RHOC, TAX1BP3, MT1H, CAV2, ACSL1, ACTN4, TPM1, TRAF3, SEMA3C, DNTTIP2, TPSAB1, PLA2G7, E2F5, ODC1, MT1HL1, FLNA, DDX10, SATB2, S100A10, SMTN, IRAK1, TGFB1I1,
MYBL1, NNMT, FNBP1, CDC20, NTAN1, TUBB6, AREG, COTL1, SFRP1, TPSB2, POLR3G, ITGA5, MGAT4B, BIRC5, EBNA1BP2, HRAS, ITGB4, GPR171, CCNB1, DIRAS3, MT1E, NOP16, FHL2, KPNA4, TMEM158,
SACM1L, CCN1, MT1M, TGFB1, MYOF, BUB1B, AKT1, PSMD12, SLC39A8, DVL1, ASAP2, ABCG1, WDR1, PICALM, ACTN1, CXCL2, CCNB2, PMP22, PDCD5, PLAUR, RRP1B, COL4A6, ADAMDEC1, TUBB2A, MT1G,
OXSR1, LRRC59, PLEK2, DSP, FSTL1, OLFM4, WDR77, TFF1, CLGN, MT2A, AZGP1, PTTG1IP, CAVIN1, ITGA3, MT1X, RTCA, GRB14, FXYD5, KIF14, LAPTM4B, SENP6, SRPX, MYH9, LSM5, ALCAM,
CDKN1A, ZYX, CLDN3, ANXA3, RNF19B, JADE2, GAL, RND3, COCH, PEA15, LOXL2, EPB41L2, TNFRSF12A, KPNA2, BUB1, PYGB, MAP4K5

Down-regulated or lower (249):
OAS1, CPE, RANBP1, CD58, THBS2, RNF128, DCN, PHGDH, SSPN, ATP1B1, GSTA4, GSPT2, RFC2, HBP1, FOXJ3, HADH, DUSP2, RPS4Y1, PCLAF, GPC3, IDH1, NOP53, MAFB, AHCY, FXYD2,
HILPDA, ADM, CHEK2, SSR4, ALDH2, STAT1, SLC2A10, BET1, CYP4F3, ALDH6A1, MXRA5, RRM2, RNMT, HNRNPA1, HOXA5, LACTB2, APOBEC3G, CETN2, GINS2, EAF2, CSTA, MAT2B, IFITM1, CRYL1, P4HA2,
DNAJB9, CADM1, MX1, GNPDA1, VPS72, KDELR3, LBH, NQO1, IL1R1, MLLT11, PIR, MXI1, TMEM97, SERPINB3, AGA, DEPP1, S100A9, ALDH3A1, P4HA1, CAT, WNT5A, AKR1B10, UBQLN2, PDGFRL, IFIT1,
UBE2C, CYB5A, RHOBTB1, NUSAP1, ECM2, DNTT, GUCY1A1, OAS2, GSTA1, GINS1, PLCXD1, C1S, TCEAL1, RAD51AP1, COBLL1, VLDLR, TOP2A, DDIT3, IGFBP5, TNFRSF11B, HSPA6, AKR1C2, MAGED1, PLIN2, ZBTB5,
BBOX1, CD99, UNG, ANG, MSH6, TCIM, COL3A1, CRIP1, GATM, KRT13, FZD4, DDIT4, TXNDC9, MAGEH1, PGK1, HPRT1, AKR1C1, IDH2, MORC4, CLDN10, CBX5, CDC45, MTHFD2, RPS25, TMEM14A,
SLC16A4, ATXN1, TMED10, GALNT6, TSC22D3, ID4, PGD, ALDH1A1, CDK1, FBXO3, MDH1, CD200, FGG, ATP5MC2, PRIM1, C1R, PCSK5, CES1, WEE1, KCNJ2, EEF1B2, EPHX3, PDIA6, PCNA, OLFML3,
AQP3, RPS5, SCD, CENPU, ZSCAN18, TMEM243, RAD9A, NISCH, ERGIC3, IMPA2, EAPP, IFI6, ASS1, S100A8, PFDN5, TYMS, CYP4B1, KDM5D, TMEM135, TSPAN31, LPCAT1, LYZ, TMEM45A, MSMO1, BEX4,
CAMK2N1, MCM2, PRDX2, DTL, AKR1A1, PGM1, TMPO, NREP, NEDD9, ALDOC, PHKA2, LAMP5, PDK3, TOPBP1, DACT1, SLC25A6, LMBRD1, AKR1C3, VCAM1, POLA1, KCNJ15, IFI44, RASGRP1, MCM6, MELK,
INSIG1, ZWINT, MGP, IFI44L, DNAJB1, FIS1, HPGD, TUBB, SLC17A3, SELENOP, MAP2K6, ROBO1, UBE2A, TFDP2, HELLS, AHR, POLE2, MS4A6A, FGB, PLCB1, MDK, MSRB1, PPP1R3C, UCP2, ABCB6,
HBB, AGT, HES1, AMACR, MX2, ALDH3A2, MCM3, SH3YL1, CFI, DACH1, TSPAN6, ECHDC2, HSPA1A, BTG1, YPEL5, MCM5, CCNF, TOMM70, DPP4, LAMP2, HOXA10, RBBP4, COXFA4L2, MDFIC

Gene list: KX-2391
